Organism: Mus musculus
Source: Enrichr library HDSigDB Mouse 2021
Set type: gene signatures collected for Huntington's disease research
Resource: https://www.hdinhd.org/

Genes (292):
Abhd15, Acsf3, Adamtsl5, Adgrg5, Ahi1, Aire, Alkbh6, Ankrd37, Anln, Ap2a1, Aplp2, Aqp11, Arglu1, Arhgef16, Arx, Asb15, Atad2, Atp1b3, Atxn7, Auh, Azi2, B4galt2, B4galt6, Basp1, Bcl6,
Cacna1c, Casp1, Ccl17, Ccn1, Ccna2, Ccnd2, Cdc27, Cebpd, Cebpe, Cep83, Cep97, Cfap65, Chic2, Chrac1, Chrna7, Cinp, Cirbp, Cisd1, Clcn4, Clta, Cmtm5, Coq10a, Crbn, Crem, Cript,
Cyld, Cyp1a1, Cyp1a2, Dact1, Dclre1b, Dll1, Dnajb5, Dnajb7, Dok2, Dsn1, Dusp13, Eaf2, Egln1, Egr3, Ehd1, Eif4a2, Ell2, Ephb4, Ercc5, Esyt1, Etv5, Eya1, Fam13a, Fam72a, Fhdc1,
Flywch2, Foxe3, Fpr1, Frmd5, Fscn2, Fsd2, Fth1, Gab1, Gclc, Gclm, Gfpt1, Ggps1, Gjd4, Glipr2, Gls, Gls2, Gng7, Golm2, Gpr39, Gprin2, H2bc12, H2bc14, H2bc15, H2bc18, H2bc21,
H2bc6, Hcn2, Hdgf, Heca, Hectd2, Hells, Herc2, Hhex, Hivep1, Hnrnpdl, Hsf4, Htra2, Htt, Id3, Iffo2, Ift140, Igflr1, Il1f10, Il4, Inmt, Insl3, Irf2bpl, Irs1, Itgb2l, Jak2,
Kcnc2, Kcnh1, Kcnk7, Kcnn3, Kdm4c, Klhdc9, Klk1b3, Klk6, Krt222, Lactb2, Lgals6, Lman2, Lmx1a, Lnpk, Lpar6, Magee1, Map1lc3b, Map3k2, Mbd5, Mboat1, Mcf2l, Med21, Mfsd6, Mindy4, Mllt3,
Mlph, Mmp25, Mn1, Mov10l1, Mrpl24, Mrpl40, Mst1, Mst1r, Myo5a, Myo5c, Mypn, Naaladl1, Nap1l2, Nap1l3, Ncdn, Nelfcd, Nfatc1, Nfe2l2, Nhlrc3, Niban1, Nlrp3, Nptx1, Nr2c2, Numbl, Nxph4,
Obp2a, Obp2b, Ocln, Ogfrl1, Ogg1, Pank1, Papolg, Pappa, Pcgf5, Pcyt1b, Pdcd1, Pde4d, Pde6d, Pex19, Phospho2, Pip4k2a, Pip4p2, Pir, Pkd2l2, Plch2, Plxnb2, Pou2af1, Ppp3r1, Ppp4r2, Preb,
Prkag3, Prnp, Prr22, Prrt2, Psen2, Purb, Pxmp2, Rab6a, Rbm5, Rcsd1, Ring1, Ripk2, Ripor3, Rnf152, Rnft1, Rpgr, Rplp1rt, Rps6ka4, Rps6ka6, Rps6kl1, Rtn4, Rtp1, Sash1, Saysd1, Sdcbp,
Sec62, Secisbp2l, Serpinb8, Sgca, Sgpp1, Sgtb, Sh3bgrl2, Shisa2, Simc1, Siral2, Slc17a5, Slc25a26, Slc25a27, Slc25a34, Slc31a1, Slc66a2, Slc7a11, Smad2, Smarce1, Smc2, Smim14, Snapc2, Snapc3, Snn, Sntn,
Snx17, Spout1, Sqstm1, Srek1ip1, Srf, Synj2, Syt12, Tapbp, Tbc1d15, Tcta, Tgm2, Thap11, Tmbim1, Tmprss5, Tmt1b, Tnnt2, Trappc3l, Trappc8, Trim16, Triobp, Trmt10a, Trmt61a, Trpv1, Tsc22d3, Tshz1,
Tspan32, Ttll10, Ttll9, Tubg1, Tubg2, Twist2, Uba6, Ube2z, Uevld, Ulk2, Uqcrb, Veph1, Vnn1, Vrk2, Wdr1, Xrn1, Zdhhc14

Gene list: Genes Changed In HD Neurons Treated With ZFP-A Vs Control GSE127821
Study: GSE127821
